Organism: Homo sapiens
Source: Enrichr library LINCS L1000 Chem Pert
Set type: genes differentially expressed after treatment with a drug or compound
Resource: https://clue.io/

Up-regulated or higher (120):
ADGRG6, AMDHD2, AMOTL2, APPBP2, ATP9A, BASP1, BTG1, C1S, CAMK2N1, CCNG2, CD44, CD55, CDK5RAP3, COLEC12, CTSK, CXCL10, DEPP1, DEPTOR, DSP, DUSP1, DUSP5, EGR1, EIF2S3, EIF4B, ERBB3,
FGG, FOXO4, GATA3, GOLGA8A, GOLGA8B, GPNMB, GSN, GSTM3, HBP1, HLA-E, HMOX1, IFI44L, IFI6, IFIT3, IFITM1, IGBP1, IGFBP7, IMPDH2, IRS2, ITGB5, KLF11, KRT19, LAMA3, LUM, LYN,
MAFF, MARCHF6, MFAP5, MKRN1, MMP7, MT1X, MT2A, MX1, MX2, MXI1, MYC, MYOF, N4BP2L1, NAP1L1, NFKBIA, NOP53, NR4A2, NRIP1, OGT, OSR2, P4HTM, PCMTD2, PERP, PIK3CA, PLEKHA5,
PPBP, PPIC, QARS, QPCT, RBPJ, RND3, RNMT, RPL22, RPS14P3, RRP12, RSAD2, S100P, SAT1, SCUBE2, SELENOP, SERPING1, SGK1, SIK1, SLC1A1, SLC39A6, SMAD3, SNHG32, SPINK2, SPINT2, SQSTM1,
STAT1, STC2, SVIL, TFAP2A, TFPI2, TGIF1, TP53, TRIM8, TXNIP, VDAC1, VIM, WDR45, WDTC1, WSB1, YBX3, YPEL5, ZBTB35, ZFP36L2, ZNF331, ZNF91

Down-regulated or lower (78):
ACAT2, ACOT7, AGT, ALDH3A1, ATP6V0E2, AURKA, BAX, BBOX1, BCHE, C7, CA12, CALM1, CCNB2, CD200, CD34, CGRRF1, CHORDC1, CKAP4, CLIC5, CMC2, COL9A3, COTL1, CRIP2, CRKL, DBI,
DCXR, DHCR24, DHCR7, ENC1, FABP5, FABP7, FADS2, FH, FOLR1, GGH, GHR, GPX2, GSTA4, GTF2A2, H2BC8, HEY1, HMGCS1, IDI1, KIF14, LGALS1, LTF, MALL, ME1, MOB4, MRPL19,
MSMO1, NACC2, NAT1, NQO1, PBK, PCK1, PDLIM1, PEA15, PFN2, PIR, PXMP2, RGS4, S100A2, S100A8, S100A9, SCRG1, SERPINA1, SHC1, SLC35A3, SLC4A4, SPON1, STK17A, TIGAR, TMEM176A, TPPP3,
UBE2S, UFD1, VGLL4

Gene list: LJP009 MCF7 24H-GSK-1059615-1.11
